Organism: Homo sapiens
Source: CM4AI KOLF21J CRISPRi Gene Perturbation Atlas, Harmonizome

Up-regulated genes (235):
ACOD1, ADAM8, ADGRE3, ADH1A, AGXT2, AKR7A3, AMBP, AMER2, AMN, ANKRD62, ARHGAP28, ATP13A4, ATP6V0D2, ATP6V1G3, B3GNT3, BHLHA9, BICD1, BMP6, BSX, BTN1A1, C11orf87, C17orf78, C22orf31, C6orf118, CAPN9,
CBR1, CCDC38, CCNO, CFAP126, CFAP45, CFAP69, CIB4, CIMAP2, CIMIP2B, CIROZ, CLCF1, CLEC1A, CLEC4D, CNIH1, COL24A1, CPHXL2, CRYBB2, CTDSPL2, CTH, CXCL14, CYP26C1, CYP4A22, DCAF13, DDX24, DHRS7C,
DLK1, DLX3, DLX5, DRC5, DRD2, DRD4, EFCAB5, EGFLAM, ELF3, EPHB3, EPOP, EPS8L1, ERICH6, ERVW-1, ETV2, FAM111B, FAM163A, FAM240A, FCN3, FETUB, FOXP2, FOXR1, FUT6, FYB2, GABRR1,
GAD1, GBP3, GGACT, GH1, GJA9, GLIPR1L2, GLRA1, GLRA3, GOLGA6D, GRK7, GSDMA, GZMM, H2BC1, H2BC12, H2BC9, HEPN1, HLA-DRB5, HLF, HMGCLL1, HRH1, IL2RB, IMPG1, ITGAL, ITGB7, KCNK7,
KCTD4, KLHL6, KRT23, LCN15, LITAFD, LIX1, LOC124902694, LORICRIN, LRRC43, LRRC63, LRRC75A, LTK, LY6G5C, MAGEC3, MAPK12, MDFIC2, MEIS1, METTL1, METTL21C, MGAM2, MICAL1, MIP, MPPED1, MRC1, MYOT,
NCBP1, NCKAP1L, NLRP6, NOS2, NOVA1, NPFF, NPPC, NRGN, NUTM2A, NXPH3, OR10A2, OR1G1, OR2AT4, OR2T8, OR56A1, OR8A1, OXGR1, P2RY8, PATE3, PAX3, PDCL, PDILT, PDXP, PIK3R6, PITX3,
PODN, POU3F2, PRPF40A, PRR4, PSMD1, PTGER3, PTGFR, PTPRC, PUM3, QSOX2, RAI14, RAX, RBM7, REN, RIBC1, RLIG1, RNASE7, S100A2, SAMSN1, SCN1B, SEMA3B, SERPIND1, SERPINE1, SH3TC2, SLC15A5,
SLC16A6, SLC25A41, SLC2A7, SLC39A5, SLC7A3, SLC7A4, SMARCC2, SMPD3, SMYD4, SNRNP48, SOX7, SPAG8, SPATA31A1, SPATA4, SPATS1, SPSB1, SULT6B1, TAS2R3, TCEA3, TDRD9, TEKT2, TEKTIP1, TEX48, TFDP2, TLDC2,
TMEM132C, TMEM213, TMEM86A, TNFSF10, TOR1AIP2, TRAPPC9, TRIM47, TRIO, TRPV5, TSLIG3C, TSPAN19, TSPAN8, TTLL8, UGT1A9, UXS1, VAV3, VCX2, WNT10B, WNT3A, XCR1, YIPF7, ZBTB17, ZBTB49, ZC3H11D, ZDHHC14,
ZEB2, ZFP57, ZIC4, ZNF274, ZNF575, ZNF662, ZNF707, ZNF804B, ZNF835, ZRANB2

Silenced gene: TMX4
